# TCF25

Organism: Homo sapiens
Source: Harmonizome dataset CM4AI KOLF21J CRISPRi Gene Perturbation Atlas
Set type: gene perturbation
Association: gene-gene perturbation associations by differential expression of gene A following perturbation of gene B
Measurement: gene expression by RNA-seq

transcription factor 25 (basic helix-loop-helix). TCF25 is a member of the basic helix-loop-helix (bHLH) family of transcription factors that are important in embryonic development (Steen and Lindholm, 2008 [PubMed 18068114]).[supplied by OMIM, Sep 2008] (NCBI Entrez Gene Database, 22980)

Increased expression (281):
C10orf105 HNF4A TRIM17 SRGN RUFY4 KLF4 ENKUR ANKRD55 PSKH2 CD8B KLK11 SLC46A1 PDE7B OSGIN1 RASSF10 POTEJ MGAM SMIM23 IZUMO3 MAJIN ADRA2A DUXA LYG2 H4C14 RASL10A
MAGED4 ENPP3 MS4A4A CNTNAP4 ASPDH HORMAD1 ZNF208 HES7 PCDHA3 IGFL2 HGF SLC35G5 OR52A5 MUC6 HAS1 CASP4 RLN3 SOWAHB ATOH8 TAS2R13 LGALS2 PCDHGA11 AIPL1 RNF39 SPAG8
LHX1 KCNE1 MS4A15 AFM PAX8 PAX7 RSPO1 GPR25 ARSF UNC45B RPL3L C9orf152 APOBEC3A FAM161B COLEC10 RBM33-DT TRPC7 SPI1 STMN4 CEACAM4 SLC2A2 PROX2 WNT16 GPR37L1 C4orf50
ZNF683 MCHR1 SLC7A13 SRARP OR52P1 MYMK ACP4 CLEC20A CPHXL H2BC3 MPIG6B CPLANE2 DERPC GDF9 GPR132 TBX22 TAS2R3 SIX1 PDE6C PLAAT2 CHADL FGF21 MAP3K7CL NPAP1 CHRND
FAM153A FPR3 OR10AG1 SPDYC SCRT2 UROC1 CATSPER1 FCER2 FAM43B SPMAP2L ATP13A4 OR2A5 FAM180A WFDC13 MUC13 ITGB2 ZNF541 RBMXL2 MYF6 LRRC46 TP53AIP1 FBXO39 KCNF1 FOSB CRHBP
CCNI2 OR14A16 MOBP EFCC1 SCGB1A1 ERVV-2 KLHL1 AQP7 CRYBB2 CLEC18C RSPH10B CYS1 ISLR CPA2 SPATA3 GOLGA6A KLK15 CAMK2A KLK6 MUC7 SLC7A9 COX7B2 CYP2A6 GLOD5 CTAGE9
CIB4 SLC38A11 TMPRSS12 NLRP3 LPO GPR150 OR10G3 CFI GREM1 ADCY4 CRTAM OR8J3 ANGPTL5 MMP13 BSND CNGB1 C16orf54 GOLGA8M CERS3 CLCNKA CACNG3 TTC24 CEACAM21 TMEM156 SULT6B1
FAM110D SFTPD PRRT1 IRF2BPL EEF1A1 PTMA NPM1 ZSCAN29 IL2RA OAZ1 PRODH RTL8C MCOLN3 ZNF277 ANKRD28 DNTTIP2 FLVCR1 PPP3CA CLU TATDN3 C19orf81 PLAGL2 PROK2 SVIL P3H4
GJA5 UFSP2 SLC66A1 ATG3 GNGT1 CA4 RUNX3 SLC5A11 TSGA10IP KCNH1 CFAP74 ZNF446 LOC122526780 FGF1 TMEM204 BIN2 EFCAB9 RTBDN FBF1 SLC4A10 YWHAZ TMEM250 FAN1 CHGB RIC8A
NASP PJVK IRX2 FATE1 CRACDL MYO15A ZNF827 FOXP4 ZNF426 RBX1 HAPLN4 TRIM5 TRIM62 ANXA2 TOPBP1 FNBP1L PEBP1 EIF3C PPID RBM17 TMEM115 RECQL5 GTF2I ELOVL4 SELENOP
AQP11 PKLR MRPL36 RPRML LEMD3 TERF1 BRPF1 MVP SF3B4 DECR1 LZTR1 SEMA3A COQ4 SNX2 IQGAP1 EFNA4 TMEM53 RNF10 PTCHD1 CLCN5 TMEM256 SLC35E1 ZNF789 ZNF346 SHFL
BBS1 FGF11 MRPL27 FBXL15 ACVR1C TUBA8

Decreased expression (104):
PTGR3, CASS4, FSD1, DCST2, MKX, ZNF333, FXYD5, LBHD1, NOTUM, ZNF99, GH2, CX3CL1, PON1, LOC105378220, ALPK2, TNFSF9, IFI27, BIRC3, ZNF597, CEBPA, HTR3E, CRYBA1, DMRT1, HPX, RPS21-DT,
RAD51AP2, SMIM47, KLHL10, PRG4, ST6GALNAC5, SUMO4, ADGRA3, MACF1, TWF1, C1orf167, FGFR3, NUDT16L1, ARAP2, MAPK8IP3, TRIM36, KBTBD7, MTHFSD, NUDT21, ANAPC7, PUSL1, SFMBT2, GNB4, ITGA4, HEBP2, CASP7,
DPP8, CIP2A, TNK2, MRPS26, WDR3, CCDC13, EPN3, TLE2, SHD, IQGAP2, MAP7D1, CRACR2A, NOSTRIN, BCL6B, DKKL1, HORMAD2, PEX12, HYAL3, PIBF1, MAP3K8, FBLN7, XIRP2, XPR1, PTK7, MT2A,
MARCHF6, PGCKA1, RNPS1, SEMA6A, TANGO6, NPAS2, ZC3H12B, LIG4, TGFBR2, TAX1BP3, LINGO2, EFNA3, GALT, ZNF160, TTC4, LDLRAD3, ATP13A3, LRMDA, CCDC73, CRIM1, TUBD1, TSLIG3B, DCTN4, SMAD7, PLEKHF1,
ELOVL1, CELSR2, UBR1, P3H1
